CPC015 ASC 24H-carbinoxamine maleate-10.0
Homo sapiens, Enrichr library LINCS L1000 Chem Pert

Set type: genes differentially expressed after treatment with a drug or compound
Resource: https://clue.io/

Up-regulated or higher (40):
ITGA2B, SYNRG, PRKCI, RPA1, TGM1, IL17RC, RPA2, DICER1, REEP4, PRR16, PPIE, LAMC3, GJB3, KCNJ12, RIMS2, PLPBP, CAD, BICD2, HERC6, RREB1, VEGFA, NRIP3, OGT, NPEPL1, ASB8,
TJAP1, TGM2, SGCB, ATP6V0A1, ATP2B2, NQO2, ITCH, SLC29A1, ATP2C1, MAP2K3, ITGA4, CCDC86, ID4, PKLR, KCNA3

Down-regulated or lower (37):
- CLN3 (CLN3 lysosomal/endosomal transmembrane protein, battenin)
- EPS15 (epidermal growth factor receptor pathway substrate 15)
- ARRB2 (arrestin beta 2)
- G3BP1 (G3BP stress granule assembly factor 1)
- GINS1 (GINS complex subunit 1)
- GP2 (glycoprotein 2)
- CD47 (CD47 molecule)
- BUB1 (BUB1 mitotic checkpoint serine/threonine kinase)
- BCKDK (branched chain keto acid dehydrogenase kinase)
- ADAM20 (ADAM metallopeptidase domain 20)
- AP3S2 (adaptor related protein complex 3 subunit sigma 2)
- RASGRF1 (Ras protein specific guanine nucleotide releasing factor 1)
- ARL4C (ARF like GTPase 4C)
- DMAC2 (distal membrane arm assembly component 2)
- CASKIN2 (CASK interacting protein 2)
- CENPM (centromere protein M)
- IGFBP2 (insulin like growth factor binding protein 2)
- ESR1 (estrogen receptor 1)
- APBB2 (amyloid beta precursor protein binding family B member 2)
- FOXO3 (forkhead box O3)
- GPATCH8 (G-patch domain containing 8)
- MISP (mitotic spindle positioning)
- ART3 (ADP-ribosyltransferase 3 (inactive))
- NOP14-AS1 (NOP14 antisense RNA 1)
- CD81 (CD81 molecule)
- DDX49 (DEAD-box helicase 49)
- DYNC2LI1 (dynein cytoplasmic 2 light intermediate chain 1)
- IGFBP1 (insulin like growth factor binding protein 1)
- CCNF (cyclin F)
- BCL10 (BCL10 immune signaling adaptor)
- CEACAM5 (CEA cell adhesion molecule 5)
- DDX23 (DEAD-box helicase 23)
- DSG2 (desmoglein 2)
- UTP14A (UTP14A small subunit processome component)
- ABCA2 (ATP binding cassette subfamily A member 2)
- B4GALT4 (beta-1,4-galactosyltransferase 4)
- GYPA (glycophorin A (MNS blood group))
